CDK10 knockdown 96h HCC515
Homo sapiens, Enrichr library L1000 Kinase and GPCR Perturbations

Set type: genes differentially expressed after knockdown, knockout, mutation or overexpression of the named gene
Resource: https://clue.io/

Up-regulated or higher (300):
CFAP46, ARHGEF12, DOP1B, BCL7A, GUCY2D, FGF12, RAVER2, PAK1, PCDHGA11, TM9SF4, AVPR1A, POLR2J2, CSF2, SLC25A6, CBY1, PCDHA2, ANGPTL8, CCDC186, CARTPT, CYLC1, ANKRD26, ACRV1, OR1E1, OMP, PDE6H,
SCRT1, SEPTIN11, SENP6, MAL, TLX2, INO80D, ADAMTS1, NCLN, FOXB1, NEU2, TESK2, KRT84, PIGP, ZNF638, CDH4, CCT6B, ZNF780B, TAS2R14, LINC00837, TBC1D2, FSCN2, POU2F1, STRN4, KAT2A, RNF187,
RARS2, MASP1, EXTL1, LIG3, GPR3, CTDP1, SCRIB, CCDC106, GNAT3, DUX1, MTMR7, CHRNB4, KIF3C, AP4E1, CELF1, SATB2, ESR2, RAB28, MAGEB4, DHDDS, B3GAT1, GNRHR, OR11A1, FOXN1, NYX,
CRYGA, KIFAP3, MEF2A, OR2S2, FBP2, MEAK7, GCM1, GALNS, SLC25A31, FGFBP1, MAN1B1, RFPL1, GAST, TFEB, CBFA2T2, PLD1, GLP1R, EXOC2, RHBDD3, CPLANE2, NPHP1, KMT2D, OR7E24, EVPL, TIGD6,
CEP41, LAGE3, PRRG2, DKFZP434A062, LEFTY2, KCNC3, ARK2N, NPDC1, NTN1, DDR1, GPR68, LOC100506571, PCSK5, SLC25A42, TLR7, SMIM8, PLA2G2E, LOC100287387, CCNG2, CCN3, MRTFA, NFATC1, TAS2R7, ABCB4, PRDM8,
HOXC13, MAP1B, LOC100131532, VN1R1, RXFP3, PRDM2, ANO1, H2AC4, CDH6, ZNF821, MORC1, KRTAP5-8, F2, CDKN2D, IER2, FETUB, MFSD6, SCAI, PRSS1, DISC1, VENTXP1, HCG4, DVL2, MRM3, FCGR1A,
MYBPC3, NOL10, SH2B1, MRPS12, CRHR1, PROZ, ALG8, SORCS3, PCM1, LMTK2, HTR3B, FBXO40, ZFP69B, GARNL3, LRRC32, CCDC144A, NDC1, BPY2, MLLT10, SRRD, SRC, TPMT, CAPN5, RHOB, IL5,
SPATA1, PAPSS1, CRK, TAF6, MLNR, LUZP1, NCK2, TBX2, SLC22A7, ZNF355P, ADGRE1, SEL1L, MED27, DPYSL4, BMP8B, CNTN6, IL9R, PLAT, MAPK14, NCOR2, NAPA, LOC92249, SSX1, CYP4F2, ZNF205-AS1,
LOC100505960, ADAM22, HEMK1, KIR2DL2, HSD17B3, MAGEA8, DYNC1I1, STARD5, ABL2, SMG6, F11, DNAJC15, CDK10, KCNK15, NMBR, BPESC1, SLC35F5, MNMIP1, LOC646934, GPR135, GPR173, PIN1P1, PHB2, PPEF2, MLLT1,
RGS12, MAP4K3, CXCR6, CORIN, CYSLTR1, RASAL2, KRT19P2, LOC100505870, LIMA1, ZSWIM1, HIPK3, FHIP2B, TSLIG2, NKX3-1, OPRM1, PPAT, PPP1R13L, UPK3A, CNOT3, PRKD1, STEAP4, ADGRB3, PPT2, C14orf93, NDUFA5,
SNAP25, PPP1R7, ZBTB7B, PDE6A, MTRF1L, KLHL11, CAMTA1, CAPN10, ARHGAP24, DUSP3, PRKX, PRDM13, WBP4, GLI2, IFT20, JAK2, CDC14A, MGAT5, SIGLEC6, SLC4A8, NECAB3, UBR5, GNGT1, CUX1, KRT34,
FRMD4B, POLM, PDE3A, DNAH7, VPS26C, SCAND2P, AANAT, KRTAP4-7, ENSA, ZNF81, METTL2B, SCN10A, TMA16, TNPO3, EPN1, RAB6B, ADRB2, DUSP21, FAM204A, KIFC3, ZBTB33, DOT1L, COX10, ZNF268, IFT88

Down-regulated or lower (300):
IRF5, MUSK, CRADD, SLC5A2, EXOSC8, RGR, KRT31, RPL32, NUP50, CNDP2, AUNIP, CNOT1, FGF16, OCLN, TEDC2, CMKLR2, KRT32, HP, PPM1B, ADORA1, ATG10, RPL17, ATXN1, CASP5, UTY,
ZNF180, WHRN, SUMO1, ZNF175, KCNQ1DN, CARM1, CACNA1F, HGFAC, LOC145678, ADCY10, IL23A, SP3P, CD6, LOC100128640, RPS15, FNBP1, TUBB4A, RSPH6A, GRIN2B, HEXIM1, ADAMTS12, DGCR11, SLC35D1, OGFR, GAP43,
TTI1, LGI1, POLR2G, PCSK2, KYAT3, CD80, SPART, LOC729799, SLC17A2, CRBN, ACHE, BTN2A1, DCLRE1B, HESX1, USP19, METTL13, LDHAL6B, NT5E, MT4, CHM, SLC25A23, RPL39, METTL8, POU6F1, VHL,
CERNA1, CDX2, SPRY2, FEM1C, AZI2, MATN1, CREM, MAP2K6, WDR7, DAPP1, UCHL5, GNAS, EIF1B, DNAJB14, ZNF157, RABL6, NEUROD4, DNAJC8, PPP4R1, DNM3, WTAP, TRPM6, NMUR1, PQBP1, DIP2A,
NACA2, PART1, BABAM2, CD40LG, COQ10B, DGCR5, PPP2CB, SRSF2, ADAM18, CACNB1, KRT38, MYL5, IGH, C2orf68, PDX1, ASTE1, IGHG1, CCDC85B, FRS3, DCX, MOB1A, SOCS3, KRTAP9-9, KIF21B, RPLP1,
AEN, RPS23, TSFM, CLN8, TPM3, GRIP1, TM2D1, CYP2C19, ADAM23, HNRNPL, GPC4, ACTR2, USP9Y, ADRB1, POLR1C, COL14A1, GRIK4, DUSP4, CEP83, MYOC, PIP5K1A, SZRD1, CTPS2, TRAF3IP3, CLCNKB,
LILRP2, BCAS2, PICALM, ACSL3, KPNA2, TRD, SUSD5, POLR3K, CSRP1, SLC31A1, ESR1, MTMR1, MTERF4, PNLIPRP2, DFFB, FAM224A, PCDHGB6, LGALS9, ALG5, MYL10, PRKACG, TLE1, RNF41, SERGEF, SARDH,
SUPT20H, MYF6, SNORA21, PRR4, LILRB1, LRRC3, RPS13, SAP30L-AS1, PHF24, LOC100294145, CCDC22, BAZ2A, AMPD3, CNGB3, SDF4, OR12D3, PAQR6, INTS6, IL19, SLC13A3, CPAP, PROS1, CALCA, BTNL3, AKAP8,
OR52A1, CIAPIN1, BOK, CALM1, NTSR1, EXOG, PTRH2, H2AX, ZNF41, MOB4, CASP7, IQCK, DTYMK, IFNA16, THRAP3, UCP3, PIAS1, SLC6A5, CCZ1, CSTF2T, CENPB, KLHL35, MED8, PRPF4, EFNA2,
OR2H2, CYP26A1, FUS, TRPV5, MTMR6, SRPRA, UQCR10, CYP27A1, C1orf21, TBX4, CDHR1, PHLPP2, PPBP, NEUROD6, MRPL20, TTK, SLC4A7, HOXB8, EYA3, TNP2, HERC4, HIPK1, AFF4, TRA2A, PDE7B,
BCAR3, C14ORF56, IL36G, GMEB2, KIF18B, PDE10A, CEBPA, FOXL1, COL13A1, PRAMEF11, KLRF1, CMKLR1, PCDH11X, UBXN4, PTPN22, VDAC3, ADAMTS8, TMA7, NUP214, MTMR8, AP1AR, OR10C1, FOXE3, C1D, FLI1,
FBXO24, STAT5B, RGS9, SLC5A4, DNA2, GLT8D2, ETV3, ABCF2, EPHA5, MMP27, AGXT, BIRC3, ZP2, POU3F1, PSMC1, SBNO1, SLC26A10P, DSTNP2, CDC25B, GDAP1L1, SDHB, CNTN2, PTPN14, TMEM238L, PRLR
